Organism: Homo sapiens
Source: Enrichr library LINCS L1000 Chem Pert
Set type: genes differentially expressed after treatment with a drug or compound
Resource: https://clue.io/

Up-regulated or higher (48):
ACTL7A ANK1 ARHGAP12 ATP2B2 BEX4 BRAP BTBD2 C11orf71 CACNA1I CCND1 CHAC1 CLCNKB CNOT3 CNOT8 COX7A2 CXCR5 CYP2E1 DNAH3 EDA FSD1 GMFB HTR3A IFI44L IL16 INPP5B
INTS9 INVS KATNA1 LAP3 LDLRAP1 MAPK1IP1L NCR1 NEUROG3 NPBWR2 PATJ PCM1 PCNA PDE3B POLR2I PPP2R5D PRCP PRNP PTPRO RNF34 SMYD3 TBC1D1 TIPARP TRIM13

Down-regulated or lower (36):
ACSBG1, ADCY2, ANKRA2, ANKRD12, ARHGAP25, ASMTL, ASPN, B3GALT1, BBS4, BLOC1S1, BMP1, BTBD7, CARMIL1, CCHCR1, CD81, CDKN2D, CFB, CLDN7, CYP2A7, DCP1A, DOCK5, DPYD, DSP, DUOX2, ERAP1,
FDFT1, FGA, GNPDA1, HESX1, PRL, PSIP1, PTMA, SATB1, SOX4, SZRD1, TMCO1

Set: CPC004 HCC515 6H-quipazine dimaleate salt-10.0
